Organism: Homo sapiens
Source: Enrichr library Old CMAP
Set type: genes differentially expressed after treatment with a drug or compound
Resource: http://www.broadinstitute.org/cmap/

Up-regulated or higher (100):
AAAS, ABHD3, AIRIM, ANKRD28, APBB2, APOBEC3B, ASAH1, ATAD2B, AVEN, AVPR1B, CADM3, CD5, CD58, CLEC1A, CPOX, DAXX, DGCR11, DNAJB5, DUS2, EFNA3, EID1, ELK3, FGFR1, FKBP1A, FLJ42627,
FNBP1L, FSCN3, GALNT14, GRK3, GYG2, HIBCH, HTR4, ID2, IL2RA, JOSD1, KIFC1, KIR2DL5A, KLHL9, LHX2, LIG3, LMBR1L, LPIN2, LSM5, LY86, MFAP3L, MGC5566, MR1, MRPL44, MRPS15, MYOC,
NDRG2, NEDD8, NFYB, NPAT, NREP, NRGN, NSDHL, PCOTH, PHC1, PLA2G10, PLCD1, PLCXD1, PRRC2C, PTMA, PWP2, RAB29, RALGAPA1, RBM10, RBM5, RNFT1, RPL7, RRAGD, SALL2, SEMA4D, SHFL,
SIDT2, SIRT3, SLC10A1, SLC30A1, SLC8B1, SMARCA2, SOAT1, SYNGR3, TBXT, TFAP4, TFE3, THUMPD1, TMEM121, TMEM161A, TMEM87A, TMPRSS6, TP53I11, TRIO, TRPC1, TSPAN3, TTI1, UBL3, VPS13C, WASL, ZFYVE26

Down-regulated or lower (100):
CYB5R2 CHKB SLC35G2 SH2D2A GRIN2A ITGA9 MTARC1 MFGE8 CRYGA PSG11 POGLUT1 TUT1 ZNF668 TAF12 LOC100286972 IFIT2 PVRIG BICRA SH3BP1 GAS8-AS1 OR7C1 E4F1 PSG7 CBLIF ATP4A
PCSK7 ONECUT2 TAOK1 LINC00652 AEN OR7E47P PPP2R1A KCNA1 NCKAP1L FOLR2 TRAPPC14 BEGAIN TRPV1 SPINK4 PEG3 CYP27A1 DAGLA ADM2 IL36RN PYCR3 KCNB1 OPLAH ZNF443 CTF1 ARSA
IRF8 PCDHB6 PRAME VPS39 NARF LINC01711 YJU2 CYP26A1 STAG3 SLC2A8 POLD4 GABRG2 SPANXC NAV2 PADI1 EMCN CLXN MUL1 AMPH PRODH2 SPTBN5 DCSTAMP PLXNB3 APBB1 PLA2G15
MTERF4 PFAS WNT7A CLPS EDA2R ALOX12P2 CAV3 PARP8 IL10RA ASB6 STAT5A NUDT2 GRM2 SLC10A2 OSGEP IL2RG PROZ WNT3 AMN PACSIN2 PCDHB12 SCNN1G CDK3 TCEA2 PRDM14

Gene list: sodium phenylbutyrate-407
